Organism: Homo sapiens
Source: DSigDB
Evidence: expression signature from Connectivity Map microarrays

Down in PC3 cells (1):
ZNF652

Up in PC3 cells (1):
LINC00273

Compound: U0125
